Organism: Homo sapiens
Source: Enrichr library LINCS L1000 CRISPR KO Consensus Sigs
Set type: genes differentially expressed after knockdown, knockout, mutation or overexpression of the named gene
Resource: https://maayanlab.cloud/sigcom-lincs/#/Download

Up-regulated or higher (242):
POU2AF1, DNAJB4, PCOLCE2, RIOK3, AIF1, KLK10, TCEA1, EFHD1, KRT17, ATG4A, IFIT2, FIS1, VAMP8, BBOX1, MT2A, CHST15, GABRP, KRT5, SLPI, ALOX5AP, DAXX, CD9, RAPGEF2, ST6GAL1, BIK,
TRIM29, LMBRD1, CFB, MT1H, GALNT1, OAS2, GAPDH, GLUD2, IL15, RELB, KRT15, OAS3, SAMD9, UBE2L6, CAV2, THBD, ATF3, SPRR1B, XPO7, STXBP2, S100A7, DNAJB6, RPS27L, DEPP1, IFI44L,
KRT16, RSAD2, AQP3, MMP12, EFEMP1, CLIC5, HERC5, PADI2, TPD52, NMI, OPTN, MAFB, CLU, ACTB, KLK6, CSGALNACT1, FCGR2B, GPRC5A, PSAP, GTF3A, PPP2R2A, CASP2, NR3C1, ISG15, CSF2RB,
GLUD1, TIMM22, PHLDA1, NTRK2, TM4SF1, AQP1, MT1F, BTG2, SRC, KYNU, SLAMF7, GIMAP6, PLAAT4, TMEM176B, HTRA1, PPP1R3C, SLC2A1, LTF, TUBB2A, VPS4B, IRF1, ISG20, KCNN4, ELF5, STN1,
BMP4, TRIM21, WDR7, EIF2S3, TXNL1, CDKN1A, CYB5A, PI3, SSR3, HSPB1, SERPINB5, MRPS16, SLC12A2, IFI27, ARMCX1, CXCL5, PARP12, CSTB, CARMIL1, CD86, GIMAP4, CYBB, ATP6V1H, SLC30A1, FN1,
KRT6B, SELE, GSTP1, GHITM, BANK1, TNFAIP6, MALL, CNOT4, CXCL11, IGFBP6, HNRNPL, ALOX5, EIF5A, TNFSF10, BHLHE41, ADM, GPX1, SH3BGR, CCN2, ARMCX3, SPRR3, NUTF2, OASL, MX1, TRIM16,
COX5B, SAT1, ADIRF, NT5C2, MTUS1, MCTP1, SGCE, REEP5, CYP1B1, TPM2, IFIH1, LY96, MT1G, MYBPC1, MT1E, GM2A, IFI44, CXCL14, MT1HL1, CCNG2, CAV1, PLAAT3, ZBED2, KRT23, S100A14,
PSMD10, SSBP1, RPL39L, IFIT1, SERPINB9, KRT14, IFITM1, FABP5, IFI6, FXYD3, KRT6A, RCAN1, MT1X, JCHAIN, SLN, COX7A1, STAT1, LAMP3, RBM47, HSPA1A, IFIT5, IL1RN, SOX9, ATP6V1C1, SPTBN1,
DNAJB9, BAMBI, TMEM176A, AOC1, TSPAN7, S100A8, SERPINA3, PSMB9, KLK11, CSRP2, CRYAB, NCF2, CAPG, TMBIM1, ITGB4, STOM, PTX3, CXCL10, PPL, MZB1, MYOF, COCH, ANXA1, CD38, AHNAK2,
SLC2A10, ICAM2, XBP1, SP110, OAS1, KIFAP3, IFIT3, S100A9, OLFML2A, TMEM140, SERPINB1, S100P, KRT13, PNMA2, CEBPB, WASHC4, RND3

Down-regulated or lower (248):
SLC26A2, PTK2, SIDT2, GABBR1, SRSF7, NPTX1, HTR3A, TMEM204, HS2ST1, PNN, KDM5D, EFNB3, UGT2B28, CEBPA, RHOBTB3, NFATC3, LIMA1, TARDBP, DLK1, CLCA1, LGALS2, ADO, TLE2, ABCC5, LCN2,
SLC35E2B, AKAP7, SERPINF1, CAMP, SLC6A8, PRAME, POSTN, SCGB1A1, BCAT2, STK10, SLC3A1, REV3L, KIF5B, TROAP, CDS1, FASN, CDC42EP3, NYNRIN, MUC2, TRAF5, MAPK8IP3, ZNF331, STUB1, BTBD3, FRS2,
NRGN, TNFRSF25, SPG7, RBP1, SPRY4, LUC7L3, SPC25, EIF4G1, NETO2, GNA11, PCOLCE, SOX17, APOA1, ZBTB1, CTPS1, NOTCH2, C4BPA, GSTM1, DDAH1, APOB, SDC2, AKAP13, POGLUT2, CACNA2D2, COL16A1,
TBC1D16, ACO1, PSRC1, COL9A3, MAMLD1, RUSC1, CCND2, TMC6, UBE2S, DMBT1, TENM3, RPS4Y1, BCLAF1, NISCH, MAN1A2, DUSP2, ATG4B, APBA2, PI4KA, TIA1, KIF20A, LGR4, CMTM6, KANK2, IRF8,
ZNF83, NOTCH2NLA, PLLP, SERPINA6, YEATS4, WT1, FBXO21, SPON1, NBPF10, RALGPS1, SUB1, NCALD, SPA17, CIAO3, GNG12, TOP2A, CACNA1D, LGR5, GPC3, PLXNA1, CEMIP2, PAFAH1B1, ESYT1, DNMT1, CRMP1,
RBP4, CRISP3, LAPTM4B, MYO5C, UGT2B15, DLGAP5, SRSF6, ITPKA, SPRY2, ADGRA3, ASRGL1, DGAT1, PLCXD1, SAXO6, TULP4, ELAC2, TSEN34, UGT2B17, VLDLR, HNRNPA1, INPP5A, BEX3, MEIS2, MLXIP, COL4A5,
TMEM158, PPOX, TFRC, DCHS1, RPL10, BEX1, IFT81, SLC38A1, QPCT, STC1, NPTX2, UTP18, SCGB2A1, ZNF266, MBOAT7, VNN1, CDCA3, NTS, CAPN15, SKI, SI, WFDC2, MAP7, RRM2, GCH1,
PLK1, DUSP1, CADM1, WNT5A, SPRED2, CCNL2, AGAP1, STXBP6, SMARCA1, GSTM3, CACNB2, RERE, CPE, XYLT1, SPON2, AKAP8, CKB, ISYNA1, SPATA20, HLA-DPB1, TTC13, SPRY1, HLA-DQB1, PHACTR2, DDX3Y,
TNC, ZDHHC17, BIRC5, ITPR3, SLIT2, CDC42, AGT, APMAP, HNRNPDL, SLC25A6, DNM1, SPAG5, PRKD3, RBL2, LAMA4, ARHGAP45, FABP6, ACTG2, SMTN, TRAF4, CCL2, ENC1, PAEP, NELL2, GOLGA8A,
FZD2, CLEC2B, RACGAP1, CYTH1, PDGFRA, NSMF, SLC27A3, EML4, AURKB, SGK1, HP, DACT1, ABCB6, PRKCZ, TACC3, APOC3, DGKZ, GSTM2, ADGRL1, CDH11, PPP1R2, KANSL2, LYZ

Set: HNF1B
